# Genes Changed In Striatal Cholinergic Interneurons Of zQ175DN Vs HdhQ20 PMID32681824

Organism: Homo sapiens
Source: Enrichr library HDSigDB Human 2021
Set type: gene signatures collected for Huntington's disease research
Resource: https://www.hdinhd.org/

Genes (814):
ABCC1, ABHD5, ABL2, ABLIM2, ACAT1, ACBD5, ACKR2, ACTN2, ACTR1B, ACTR2, ACVR1C, ACYP2, ADAM12, ADAM17, ADAMTS3, ADCY5, ADGRL2, ADK, ADORA2A, ADRA2C, AGAP2, AGO1, AGTPBP1, AHI1, AHNAK,
AKAP5, AKAP9, AKT2, ALG2, ANKRD28, ANKRD33B, ANKRD63, ANO3, APOE, ARF1, ARF4, ARHGAP10, ARHGAP32, ARID3A, ARID3B, ARMCX5-GPRASP2, ARPP19, ARPP21, ARRDC3, ATAD2B, ATF6, ATP1A2, ATP1B1, ATP2B1, ATP5F1B,
ATP6V1A, ATP6V1B2, ATP8B2, ATRX, B3GALT1, BACH2, BAHCC1, BAIAP2, BAZ1A, BCL11B, BCOR, BCR, BMPR2, BPNT1, BRINP3, BRWD3, C8orf44-SGK3, CAB39, CACNB2, CACNG4, CAMK4, CAMKK2, CAMKV, CAND1, CAP2,
CAPNS1, CAPNS2, CAPRIN1, CAPZA2, CBR3, CBX2, CBX3, CCDC88C, CCND2, CCNG2, CCNJ, CCNJL, CCNO, CCNT2, CD81, CDC42BPB, CDC50A, CDK19, CDK8, CDR1, CDS2, CELF1, CELF3, CEP295, CEP350,
CFL1, CHD1, CHD7, CHRM1, CHST1, CHST15, CLIP3, CLSPN, CLTC, CMAS, CMTM6, CMYA5, CNOT1, CNOT6, CNR1, COCH, COL4A2, COL6A1, COP1, COPA, COPS9, COQ5, COX5B, COX7A2L, CRACDL,
CRIP2, CRTC3, CRYM, CS, CSTF2, CTDSPL, CTNNA2, CTTNBP2, CUL3, CUTA, CX3CL1, CYLD, DACH1, DBP, DCAF7, DCLK1, DCP1A, DDIT4, DDIT4L, DDN, DDX39B, DDX6, DENND4C, DESI2, DICER1,
DISP1, DLD, DLGAP2, DLGAP3, DMXL2, DNAJA1, DNM1L, DNMT3A, DOP1B, DOT1L, DRD1, DUSP11, DUSP14, DUSP18, DUSP6, DUSP7, DYNC1I2, EDF1, EEF1A1, EEF1A1P5, EEF1B2, EFNA3, EGR1, EGR2, EGR4,
EID1, EIF3K, EIF4G2, EIF4H, EIF5A, EIF5AL1, ELAPOR1, ELOVL2, EMC4, EML5, ENC1, ENTPD1, EPC1, EPHB1, EPM2AIP1, ERF, ETV5, EVI5, EXOC1, EZH2, FA2H, FAM124A, FAM135B, FAM184B, FAM53B,
FAM76A, FAM78A, FAM78B, FAM8A1, FAT3, FBRS, FBRSL1, FBXO32, FCHO2, FERMT2, FGF13, FHL1, FILIP1, FKBP1A, FKBP1C, FKBP9, FNDC3A, FOXK2, FOXO1, FOXO3, FOXP1, FOXP2, FRMD4B, FSTL4, FTH1,
FTL, G6PD, GABPB2, GABRD, GAPDH, GAREM1, GARRE1, GAS5, GDI1, GFAP, GID4, GLI2, GLI3, GLRB, GLS, GMPS, GOLPH3, GOT1, GOT2, GPD1, GPM6A, GPM6B, GPR146, GPR6, GPR63,
GPRASP2, GPRIN3, GRAMD2B, GRM4, GRM5, GSE1, GTF2H2, GTF2H2C, GTF2H2C_2, GUCY1A1, GXYLT1, HCFC1R1, HECW2, HERC3, HES5, HIC2, HIF1AN, HIKESHI, HIPK4, HIVEP2, HLF, HNRNPA2B1, HNRNPH1, HNRNPH2, HNRNPK,
HNRNPU, HOMER1, HPCA, HRK, HS1BP3, HSP90AA1, HSP90AA4P, HSP90AB1, HSP90AB3P, HSPA4, HSPA4L, HTR1B, HTR1D, ID3, ID4, IDH3A, IDO1, IFT20, IGSF9B, IKZF4, IL33, IMPA1, INF2, INHBA, INO80D,
INPP5F, INPPL1, INSYN2A, ITPKA, ITPR1, ITSN2, JARID2, JCAD, JMJD1C, JPH1, JUND, KALRN, KAT6B, KBTBD11, KBTBD8, KCNA1, KCNAB1, KCNB1, KCNH3, KCNH4, KCNIP2, KCNIP3, KCNJ2, KCNJ4, KCNQ5,
KCTD1, KDM3A, KDM3B, KDM6A, KDM6B, KDM7A, KIAA0232, KIAA0930, KIAA1549L, KIF13A, KIF17, KIF26B, KIF3A, KIF5A, KIFAP3, KLF16, KLF3, KLF9, KLHL2, KLHL42, KLHL9, KMT2C, KMT2E, KMT5B, KNOP1,
KPNA1, KRT9, KY, LAMC1, LCOR, LDHA, LIMCH1, LIN28B, LINGO3, LMO4, LMO7, LRATD2, LRRC10B, LRRTM1, LTBP4, LZTS1, LZTS3, MACF1, MAGED1, MAGEE1, MALAT1, MAML1, MAP2K1, MAP3K1, MAP3K3,
MAP6D1, MAPK10, MAPK6, MAPRE3, MARCKS, MAST3, MAT2A, MBD6, MBP, MCF2L, MED13L, MEF2A, MEG8, MEIS2, MIDEAS, MIER3, MKNK2, MLLT10, MLLT3, MN1, MPRIP, MRPS31, MRTFB, MT1X, MT2A,
MTCL1, MTF2, MXD1, MXD4, MXI1, MYH7, MYO1B, MYO5A, N4BP1, NAPG, NATD1, NAV2, NCOR2, NDRG4, NDUFA2, NDUFB5, NEDD4, NETO2, NF1, NFATC2, NFATC3, NFIC, NGEF, NHSL2, NIN,
NORAD, NPAS2, NPBWR1, NR3C1, NR6A1, NRAS, NREP, NRXN1, NSD1, NSF, NUP98, OBSCN, OLA1, ONECUT1, ONECUT2, OPA1, OSBPL8, OST4, PABPC1, PABPC3, PAFAH1B1, PAICS, PARD3, PCMTD2, PDE10A,
PDE4B, PDE7B, PDE8A, PDE8B, PDHA1, PDHA2, PDZD2, PEAK1, PEG10, PELI2, PENK, PER2, PER3, PFDN5, PHEX, PHF21B, PHYHIPL, PIGC, PIK3C2B, PJA2, PKIA, PKM, PKN2, PLAG1, PLAGL2,
PLCL2, PLEKHD1, PLK2, PLK5, POLR2A, POLR2B, POU2F1, POU2F2, POU3F1, PPARGC1B, PPP1R16B, PPP1R1B, PPP1R3D, PPP1R9A, PPP2CB, PPP3CA, PRAG1, PREPL, PRKACA, PRKACB, PRKCH, PRKD1, PRPF8, PRR12, PRR14L,
PRUNE2, PSD, PSENEN, PSKH1, PTBP1, PTBP3, PTCH1, PTK2B, PTPN12, PTPN5, PTPN7, PTPRD, PTTG1IP, PUM1, PUS10, PWWP2A, PWWP2B, PXDN, QSER1, RAB12, RAB31, RAB40C, RAB6A, RAB6C, RAB6D,
RAC1, RAI1, RALGAPA1, RALGDS, RAMP1, RANBP2, RARB, RARG, RASGEF1A, RASGRP1, RASGRP2, RAVER2, RB1CC1, RBM25, RBM3, RELN, REM2, REV1, RFX1, RFX3, RGS14, RGS8, RGS9, RHOBTB2, RIN1,
RIT2, RLIM, RNF14, RNF144A, RNF169, RNF5, RNPC3, RNPEPL1, ROR1, RPH3A, RPL13, RPL14, RPL18A, RPL22, RPL26, RPL26L1, RPL29, RPL3, RPL32, RPL34, RPL35A, RPL37, RPL37A, RPL37AP8, RPL38,
RPL7, RPL8, RPLP1, RPLP2, RPS10, RPS11, RPS14, RPS15, RPS16, RPS19, RPS20, RPS21, RPS24, RPS25, RPS26, RPS26P11, RPS28, RPS3A, RPS4X, RPS5, RPS8, RREB1, RTN1, RTN3, RTN4,
RTN4RL1, RYR1, RYR2, RYR3, S100PBP, S1PR1, SALL1, SALL3, SCMH1, SCN4B, SCOC, SCRT2, SCUBE3, SDCBP, SDHA, SEC14L1, SEC23A, SEPTIN7, SETBP1, SFT2D2, SGK3, SH2B3, SH3PXD2A, SH3RF2, SIAE,
SIK3, SIPA1L1, SKIL, SKP2, SLC25A12, SLC25A3, SLC25A4, SLC31A2, SLC35A4, SLC38A4, SLC4A11, SLC4A4, SLC6A1, SLITRK2, SMAD3, SMARCD2, SMARCD3, SMG7, SMIM10L1, SNAP47, SNRPG, SNRPGP15, SNRPN, SNTB2, SNURF,
SNX12, SORBS1, SORBS2, SORCS2, SOX1-OT, SOX12, SP1, SPATA13, SPATA2L, SPEN, SPOP, SPRY2, SPTB, SPTBN1, SPTBN2, SPTSSB, SRF, SRSF5, SSB, STC1, STK38, STK40, STRN, STUM, STX12,
SYNDIG1L, SYNE1, SYNPO, SYNPO2, SYP, SYT1, SZRD1, TAB2, TAF1, TAF1L, TAF4, TBL1X, TBL1Y, TCAF1, TCF12, TCF4, TCF7, TDRP, TECR, TENM3, TENT2, TESC, TET1, TET2, TET3,
TFG, THAP12, THRB, TIAM2, TMC7, TMEM121B, TMEM126A, TMEM44, TMEM47, TMOD1, TNIK, TNRC18, TNRC6A, TNRC6C, TNS1, TOB1, TOP1, TP53, TRAF3, TRANK1, TRERF1, TRIB3, TRIM32, TRIM71, TRMT9B,
TRPC4AP, TRPS1, TSHZ1, TSPOAP1, TSPYL1, TSPYL2, TSPYL6, TTC7A, TTC7B, TTLL4, TTYH1, TTYH3, UBA1, UBE2D2, UBE2D3, UBE2J1, UBE2K, UBE3A, UBL7, UBN2, UCK2, UFD1, UGP2, UNC13C, UQCR11,
USF3, USP2, USP28, UTRN, UTY, VAMP2, VAMP3, VBP1, VEGFA, VPS26A, VPS35, VPS37B, VPS37C, VPS53, WASF2, WBP1L, WBP2, WDR35, WDR47, WDR7, WIPF3, WNT7A, WWC1, YBX3, YLPM1,
YOD1, YPEL2, YWHAE, YWHAZ, ZBED4, ZBTB10, ZBTB18, ZBTB20, ZBTB34, ZBTB5, ZC2HC1A, ZC3H12C, ZCCHC12, ZCCHC14, ZCCHC18, ZCCHC3, ZFHX2, ZFP36, ZFP36L2, ZFPM1, ZNF180, ZNF267, ZNF280B, ZNF281, ZNF362,
ZNF462, ZNF516, ZNF532, ZNF644, ZNF652, ZNF704, ZNF831, ZNF836, ZNF841, ZSCAN22, ZSWIM5, ZSWIM6, ZWINT, ZYG11B

Study: PMID:32681824
